Gene set: NPFFR2 knockdown 96h HA1E
Species: Homo sapiens
Database: Enrichr library L1000 Kinase and GPCR Perturbations
Set type: genes differentially expressed after knockdown, knockout, mutation or overexpression of the named gene
Resource: https://clue.io/

Up-regulated or higher (300):
MAGOH, NUP43, AGGF1, LOC100507424, WSCD2, IPO8, DLG4, N4BP2L2-IT2, USP34, ZNF132, ZMYM1, EXTL1, CXCR3, KCNAB3, OR2F1, NR4A1, EDIL3, TSPY1, SPATA1, NFIC, B3GALT5, CEP55, RPL38, ITGAL, NUCKS1,
CST2, NOL10, RHOH, KCNE4, HMGB1, A4GNT, YY2, KRT35, ID2B, ENPP4, ERN2, HPSE2, RNASEL, ELP6, GLE1, NUP37, EYA3, KCNMB2, VWA8, MAPK8, TBX6, TMEM121, FAM215A, OPHN1, RIMS2,
FCGR1A, CLDN17, USP53, CDC25C, LRIF1, LPL, MT3, IPO7, CGREF1, ADAM10, BTC, EDA2R, IFNA14, AKAP17A, ANKRD26, ANGPT4, PLXNB3, APOC4, NFKBIB, GOLGA1, KRTAP2-4, CETN3, PRPF31, GJA9, HR44,
DHX34, PRDM16, BHLHE40, MED7, SOX14, PRSS23, ZNF235, PIEZO1, SMAD6, MAMLD1, ANKRD27, GATB, KHDC4, GARRE1, RGS7, CADPS, RMC1, CACNG2, LOC440792, RSL24D1, ASCL1, PRKD1, FUT2, SLC25A16, PNPLA2,
KRTAP1-1, HMGCL, PLCB2, ADAM22, MCM10, LCOR, ADGRE1, SERTAD2, MCM3, LRP1, SLC27A2, ELL2, PEG3, SMG7-AS1, BRS3, KCNK5, SLC22A17, BICDL1, E2F5, POM121L2, MLNR, KIF16B, SP140, HBEGF, CHAD,
FSCN2, ZNF493, ZDHHC17, SOX18, ZNF287, TANC2, SMR3A, HLA-DRB4, DLGAP2, C22orf46P, SMIM14, ANO1, BRIP1, FEM1B, ZFR2, CEP350, CEND1, OR2H2, GLRA1, KRI1, H2AC4, FGF20, FAM120C, REPS1, RASAL2,
TMPRSS6, IFNA6, ELAC1, G3BP1, PTTG3P, PKP4, ENPP1, CINP, HNRNPA3, DUX4L8, CAV3, GIT2, CLOCK, AP4M1, RAPGEFL1, RARB, NXT1, ING4, CYP2F1, SLC39A9, LOC100130331, CEP152, ETV1, FN3K, CYP2B6,
CBX3, RPUSD2, RAB2A, COL4A3, GIPR, DKK2, PPFIBP2, ASPSCR1, RNASEH2A, MBP, MRM1, TEX13A, ERG, DSTNP2, ZNF614, PRKCE, TPX2, NPY2R, RGR, TMC7, NTF3, BTN2A2, CEP131, FANCL, BRCA1,
COQ8B, CNOT4, BCL2, MCL1, CTAGE1, SERPINB8, ZNF480, ADAM18, PKD2L2, HCAR3, SPG11, TTLL5, RFXAP, ODAD2, SHH, GNL3LP1, RHEB, MTMR10, RRP9, SMIM7, SAR1B, AKIRIN2-AS1, DLST, TOMM20, ARHGDIG,
H2BC3, CEP83, RSRC2, CEP250, RNF17, HCG9, HTR2B, ALG13, NEUROD4, UBE2D3, ZCCHC4, DTNB, TRMT44, VAV3, HUS1, ZNF492, PLSCR1, SELL, IFNA1, GART, CA5BP1, FOXE3, ASMTL-AS1, RFPL1S, NLRP3,
PTGIR, OPN1SW, KLHL35, SECISBP2, SPACA1, NDUFAF7, TMEM165, DDR1-DT, DSCR4, GPT, DOK2, ENTREP2, TIMM44, AMZ2, PSG9, EBF2, NUP88, PLAC8, GSTCD, VIPAS39, RIPOR2, GP5, BAIAP2L2, NPR3, SLC26A1,
CNGB3, URB1, CCDC181, RUNX2, RPS2P45, KCNIP2, PDE8B, ADGRV1, FAM169A, PRPS1L1, RPS3A, SSX5, RAD51C, LZTS1, RS1, ARB2A, SLC25A30, GAD2, RIBC2, CNTRL, QTGAL, KIF25-AS1, ZNF14, SYNJ2, DOCK2

Down-regulated or lower (300):
ABHD8, ABITRAM, AKR1C4, ANPEP, AOC2, AP2S1, APOBEC2, AQP7, ARHGAP1, ASMT, ATAT1, ATP6V0A1, AZGP1P1, B9D1, BACE1, BAP1, BCL7A, BZW2, C10orf88, CACNA1B, CACNA2D1, CACNG1, CASKIN2, CAV1, CCL24,
CCSER2, CD163, CD96, CEMIP2, CGGBP1, CHRD, CHRNB3, CHUK, CIC, CLCN1, CLDN14, CMA1, CNBP, CNGB1, CNKSR1, COQ7, CRTAM, CRY2, CTNS, CUL7, CUTA, CYFIP2, CYP2C9, CYP51A1, DAG1,
DCAKD, DCX, DNAJC6, DNM1, DPEP3, DUSP26, DYRK1B, EFCAB6, EGLN1, EGLN2, EHMT2, ELOVL1, ENDOG, EPHX2, ERC1, EVPL, EXO5, EXOSC10, EXT1, F10, FABP2, FAIM2, FAM76A, FAT1, FAXDC2,
FBXL8, FBXO42, FDPS, FKBP15, FKBP6, FLT4, FNDC8, FRMD4B, GABRA6, GADD45A, GAMT, GCLM, GDNF, GFER, GIT1, GLA, GLUD1, GLYAT, GNAT1, GNG12, GNGT1, GPATCH4, GRK4, GUCA1A, H1-3,
H1-6, H2AC13, H2AC6, H2AP, H2BC11, H3C7, HCFC1R1, HDGF, HDHD3, HGD, HIF3A, HLA-E, HMGA1, HMGXB3, HNF1B, HOXB3, HTR1D, IGF1R, IGFALS, IKZF4, IL1RAPL1, IL3, IL36RN, INO80B, INSRR,
IQSEC1, JAK3, JCHAIN, JPH2, KCNAB2, KCNB2, KCNC4, KCNJ4, KCNQ1DN, KLHL18, KLHL24, KPNA3, KREMEN2, KRT19P2, LAX1, LILRB3, LIMS2, LMF2, LOC100131298, LOC284244, LORICRIN, LPCAT4, LRFN4, LSS, LYN,
MAFB, MCAM, MDC1, MED16, MEP1B, MFAP3, MFAP5, MISP, MKRN7P, MLXIPL, MNX1, MPP1, MRE11, MRPL28, MS4A4A, MSH4, MSN, MT1X, MTMR1, MTMR7, MUC1, MXD4, MYBPC2, MYO1B, MYO5A,
NAA80, NAT1, NAT2, NDUFS7, NHEJ1, NOX5, NPAS1, NPHP1, NUBP2, OR2J2, OSBPL2, OTULINL, PACC1, PAFAH1B2, PCBP2, PDXK, PFN1, PHLDB1, PIK3C2G, PIN1P1, PLAA, PLEKHH3, PLK3, PMS2P3, PODXL2,
POLL, POU6F1, PPIB, PPP2CB, PPP2R5B, PRKAR1B, PRKD2, PSORS1C1, PTPN1, PYGM, QPCTL, R3HDM1, R3HDM4, RAB1B, RAX, RBM42, RBMY2FP, REEP2, REX1BD, RFPL2, RHBDD3, RNF123, RNPEPL1, RRAGA, RRS1,
RSRC1, RTN4, SAGE1, SBF1, SCIN, SCNN1D, SDC1, SIGMAR1, SIRT2, SIRT4, SKP2, SLC66A1, SLC7A5, SLC9A1, SMAD7, SMARCD1, SMPD1, SPINT1, SRP14, SSR1, STUB1, SULT2A1, SURF2, TAF10, TAF2,
TAGLN3, TAOK2, TCF3, TECTA, TES, THNSL2, THRA, THTPA, TIGD6, TIMELESS, TLE6, TNP1, TRAP1, TRBV10-2, TREH, TSPAN4, TSR1, TSR3, TTC12, TTC38, TUBA1A, TUBA3C, TUSC3, TXNL1, TXNRD2,
TYMS, TYW2, UBAP1, UBXN1, UBXN4, UGT2B4, UNC93A, VAC14, VPREB1, VPS9D1, WSCD1, YARS2, YBX3, ZBTB6, ZFP36L2, ZNF212, ZNF23, ZNF3, ZNF358, ZNF609, ZNF629, ZNF668, ZNHIT1, ZSWIM8, ZYX
